Gene set: Tie2 Endocardial Sprouting Trabeculation GSE130741 1
Species: Mus musculus
Database: Enrichr library RNAseq Automatic GEO Signatures Mouse
Study: GSE130741
Set type: genes differentially expressed between conditions of a GEO RNA-seq study

Up-regulated or higher (250):
Slco6c1, Selplg, Gm9480, Zfp932, Gm42715, Clec1a, Ptprc, Slc17a8, Yy2, Usp29, Cfap144, Noxo1, Kif18a, Hoxc5, Gm5931, Ocln, Bean1, Zfp280c, Chrna4, Edn1, Apold1, Tppp, Hs6st2, Csf1r, Srsf5,
Taf1d, Lbhd1, Slc15a2, Wdhd1, Chst15, Gtpbp10, Adamts18, Cmah, Ehbp1, Limch1, Grem1, Gm44911, Vat1l, Myh11, Lhfpl2, Gm29666, Tekt1, Mamdc4, Nefm, Angpt2, Stc2, Llph-ps2, Fndc3c1, Esm1, Gap43,
Fabp4, Igfbp3, Rxfp2, Kcnn1, Fam133b, Snx20, Hoxa4, Mybl1, Crocc2, Cyp1b1, Necab1, Gdf10, Bcl11a, Gnl3, Poli, Sltm, Abca1, Sox17, H1f1, Robo4, Cfap91, Fam184a, Cep57, Colq, Fam78b,
H2-Q4, Cxcl13, Kifc2, Zan, Lamtor3l, Aplnr, Dhtkd1, Xpa, Kcnc2, Gm6473, BC035044, Nos2, Gm14322, Smc5, Alg6, GM13225, D430041D05Rik, Snrnp48, Rnd3, Gm5422, Zfp141, Chgb, Tmtc2, Enkur, Vcam1,
Plekhg4, Ptchd1, Cpxm2, Kcne3, Scn8a, Cd33, Fnbp4, 4930447C04Rik, Ermp1, Lhx6, Gm6166, Rps13-ps2, Pitpnc1, Ndst3, Hoxc4, Lacc1, Duxbl1, Plod2, Zdhhc20, Adamts16, Cd59b, Cyp7b1, Nrp2, Haus6, Xkr6,
Gm38393, Wt1, Adam28, Ptn, Ddx55, Zfp972, Elavl2, Cadm1, Ephb2, Alg13, Atad5, Gpihbp1, Alx4, Ptbp2, Drp2, Sv2c, Dqx1, H2-Q1, Dnase2a, Peg10, Stag3, Galnt14, Ccdc62, Gng2, Klhdc7a,
Epha3, Trub1, Gm37240, Trpm2, Zfp711, Gmcl1, Mme, Elovl2, Oacyl, H2-Q2, Gm17825, Trabd2b, Ccdc66, Slc7a2, Slc26a8, Hoxb5, Btn2a2, Tbx4, Gm43498, Zfp968, Elavl4, Dtl, Nopchap1, Ebf2, Hells,
Bmp6, Lpar4, Gm28036, Grhl1, Thsd7a, Zfp708, St6gal2, Myh8, Srsf10, Rpgr, Ush1c, Ccl9, Fgf12, Map7d3, Mid1, Ccdc34, Ntrk2, Apoo-ps, Rpsa-ps2, Scai, Dio2, Adam23, Tbx3, Tssk4, Dock4,
Dpp6, Dct, Serpina9, Btnl9, Gm4767, Kctd12b, St8sia4, Cldn6, Slc23a4, Kif15, Hdgfl3, Zfp280d, Rimklb, Gna14, Pcdh17, Slitrk6, Uts2b, Zfhx4, Tmsb15b1, Sfxn2, Amd-ps3, Alx3, Dcx, Cep44, Gm3468,
Hoxa5, Islr2, Naa16, Rassf2, Etl4, Ly75, Pdgfb, Tnni2, Pde2a, Txk, Rgs2, Zkscan8, Zfp738, Nlgn1, Ccdc14, Gm6206, Gm13414, Mdga2, Hoxb3, Actg2, Phactr3, Sparcl1, Chrdl1, Arl5c, H1f3

Down-regulated or lower (250):
2900026A02Rik 6430548M08Rik Abi3 Acap1 Acer2 Ackr5 Adcy4 Adgrg6 Afap1l1 Afg1l Ak1 Aldh1b1 Aldh3b1 Ankrd63 Anpep Apcdd1 Apoe Arap3 Arhgef15 Art4 B4galt4 Bace2 Bahd1 Baiap2 Bcl6b
Btg2 C1qtnf6 CAAA01147332.1 Calcrl Calhm2 Capn5 Card10 Casp7 Cavin2 Cbfa2t3 Ccdc3 Ccm2l Cd93 Cdc42ep1 Cdc42ep2 Cdh5 Cdkn1c Cemip2 Cgnl1 Cited1 Clec4g Cnn1 Col13a1 Col18a1 Col23a1
Comp Crat Creb3l1 Csgalnact1 Ctla2a Ctso Cyp17a1 Des Dll1 Dnajb5 Dock6 Dok4 Dpp4 Dusp2 Dusp26 Dusp8 Ebf1 Ece1 Ecm1 Ednrb Eef1a2 Egfl7 Eng Entpd1 Epas1
Eps8 Esam Esyt1 Ets2 Etv2 Exoc3l Exoc3l2 Faap100 Fabp5 Fam13c Fam163a Fbn1 Fbxl22 Fev Fgd5 Flnc Flt1 Fn1 Foxo1 Frmd8 Galnt18 Gata2 Gatm Gbp4 Ggt5
Ggta1 Gimap1 Gimap5 Gja4 Gm28539 Gngt2 Greb1l Hs3st4 Hspb8 Icam2 Ifi211 Inpp5j Irx5 Irx6 Itga9 Itpr2 Jak3 Jup Kank1 Kdr Klf14 Klf2 Klhl4 Lat Layn
Lgals9 Lhpp Lmcd1 Lrrc10 Lrrc73 Lyl1 Lyz2 Mal Mall Map2k3 Mapre2 Mfge8 Micall1 Mmrn2 Mybpc1 Myd88 Myo16 Myo18b Myo7a Mypn Natd1 Neurl1b Nfatc1 Nid1 Nipal4
Arc Nos3 Notch1 Nppa Npr3 Tec Nrap Nrgn Oaf Olfml2a Palm Pecam1 Pla2g7 Plec Plpp1 Plvap Plxnc1 Plxnd1 Pnpla2 Prkch Procr Prr15 Prrt4 Ptgs1 Ptk2b
Rai2 Ramp2 Rapgef5 Rasa3 Rasd1 Rasgef1b Rasip1 Rassf10 Rgs3 Rin3 Ripor1 Rps6ka2 Rras Sall1 Sall3 Sardh Scarf1 Scml4 Scn1b Sema4d Sgcg Sh2b3 Shank3 She Shisa5
Slc22a23 Slc43a2 Slc45a4 Slc7a14 Slco2a1 Smagp Smoc1 Smtn Snrk Sord Sox7 Sstr5 St8sia1 Stab1 Stat1 Stbd1 Stmn4 Sult1a1 Sypl2 Syt11 Tbkbp1 Tcap Tecpr1 Tek Tgfb1
Tgfb1i1 Tgfbr2 Tgfbr3 Tgm2 Thsd1 Thy1 Tie1 Tmem100 Tmem108 Tmem164 Tmem176a Tnfrsf12a Tnfrsf1b Trappc9 Trim25 Trim47 Trp53i11 Tspan18 Ubc Vamp5 Vstm4 Vwf Wnt4 Xirp2 Zfpm1
